Organism: Homo sapiens
Source: Harmonizome dataset Tahoe Therapeutics Tahoe 100M Perturbation Atlas
Set type: drug perturbation
Association: gene-drug perturbation associations by differential expression of gene following drug perturbation
Measurement: gene expression by RNA-seq

Increased expression (100):
- HSPA5 (heat shock protein family A (Hsp70) member 5)
- RNF145 (ring finger protein 145)
- GRB10 (growth factor receptor bound protein 10)
- KDM3A (lysine demethylase 3A)
- GFPT1 (glutamine--fructose-6-phosphate transaminase 1)
- ANKRD11 (ankyrin repeat domain 11)
- FAM13A (family with sequence similarity 13 member A)
- MDM2 (MDM2 proto-oncogene)
- KDM6A (lysine demethylase 6A)
- RAB1A (RAB1A, member RAS oncogene family)
- WAC (WW domain containing adaptor with coiled-coil)
- RBM39 (RNA binding motif protein 39)
- EREG (epiregulin)
- MED13L (mediator complex subunit 13L)
- PPP2R2A (protein phosphatase 2 regulatory subunit Balpha)
- MYO5B (myosin VB)
- FNDC3B (fibronectin type III domain containing 3B)
- GARS1 (glycyl-tRNA synthetase 1)
- TFG (trafficking from ER to golgi regulator)
- PPP1R15A (protein phosphatase 1 regulatory subunit 15A)
- MARCHF6 (membrane associated ring-CH-type finger 6)
- ZFAND3 (zinc finger AN1-type containing 3)
- RAB3GAP1 (RAB3 GTPase activating protein catalytic subunit 1)
- TNFRSF10B (TNF receptor superfamily member 10b)
- RREB1 (ras responsive element binding protein 1)
- NUP58 (nucleoporin 58)
- CTBP2 (C-terminal binding protein 2)
- HNRNPU (heterogeneous nuclear ribonucleoprotein U)
- DYRK1A (dual specificity tyrosine phosphorylation regulated kinase 1A)
- NCKAP1 (NCK associated protein 1)
- NAMPT (nicotinamide phosphoribosyltransferase)
- PSME4 (proteasome activator subunit 4)
- H2AC6 (H2A clustered histone 6)
- DHX15 (DEAH-box helicase 15)
- PRRC1 (proline rich coiled-coil 1)
- HNRNPA2B1 (heterogeneous nuclear ribonucleoprotein A2/B1)
- PUM2 (pumilio RNA binding family member 2)
- TRA2A (transformer 2 alpha homolog)
- EWSR1 (EWS RNA binding protein 1)
- HELZ (helicase with zinc finger)
- COPA (coat protein complex I subunit alpha)
- SMG7 (SMG7 nonsense mediated mRNA decay factor)
- YME1L1 (YME1 like 1 ATPase)
- PARD3 (par-3 family cell polarity regulator)
- TNKS (tankyrase)
- LRRC1 (leucine rich repeat containing 1)
- CNOT1 (CCR4-NOT transcription complex subunit 1)
- STT3B (STT3 oligosaccharyltransferase complex catalytic subunit B)
- EEF1A1 (eukaryotic translation elongation factor 1 alpha 1)
- ERO1A (endoplasmic reticulum oxidoreductase 1 alpha)
- FUBP1 (far upstream element binding protein 1)
- EPS8 (EGFR pathway substrate 8, signaling adaptor)
- MXD1 (MAX dimerization protein 1)
- ADAM17 (ADAM metallopeptidase domain 17)
- NDRG1 (N-myc downstream regulated 1)
- OXSR1 (oxidative stress responsive kinase 1)
- SND1 (staphylococcal nuclease and tudor domain containing 1)
- FXR1 (FMR1 autosomal homolog 1)
- PCCA (propionyl-CoA carboxylase subunit alpha)
- IFIT2 (interferon induced protein with tetratricopeptide repeats 2)
- YWHAE (tyrosine 3-monooxygenase/tryptophan 5-monooxygenase activation protein epsilon)
- YAP1 (Yes1 associated transcriptional regulator)
- YTHDC1 (YTH N6-methyladenosine RNA binding protein C1)
- ARHGAP26 (Rho GTPase activating protein 26)
- NUS1 (NUS1 dehydrodolichyl diphosphate synthase subunit)
- PPP6R3 (protein phosphatase 6 regulatory subunit 3)
- LUC7L2 (LUC7 like 2, pre-mRNA splicing factor)
- IARS1 (isoleucyl-tRNA synthetase 1)
- PUM1 (pumilio RNA binding family member 1)
- EIF4B (eukaryotic translation initiation factor 4B)
- PSMD14 (proteasome 26S subunit, non-ATPase 14)
- MBNL2 (muscleblind like splicing regulator 2)
- ARID4B (AT-rich interaction domain 4B)
- OGT (O-linked N-acetylglucosamine (GlcNAc) transferase)
- MPRIP (myosin phosphatase Rho interacting protein)
- DHX9 (DExH-box helicase 9)
- SPAG9 (sperm associated antigen 9)
- DNAJC3 (DnaJ heat shock protein family (Hsp40) member C3)
- VEGFA (vascular endothelial growth factor A)
- TES (testin LIM domain protein)
- CANX (calnexin)
- CCNY (cyclin Y)
- NAB1 (NGFI-A binding protein 1)
- APP (amyloid beta precursor protein)
- RLF (RLF zinc finger)
- FNDC3A (fibronectin type III domain containing 3A)
- NEK7 (NIMA related kinase 7)
- TMSB4X (thymosin beta 4 X-linked)
- HIF1A (hypoxia inducible factor 1 subunit alpha)
- ESRP1 (epithelial splicing regulatory protein 1)
- AUH (AU RNA binding methylglutaconyl-CoA hydratase)
- PDIA6 (protein disulfide isomerase family A member 6)
- CDC73 (cell division cycle 73)
- UBE2D3 (ubiquitin conjugating enzyme E2 D3)
- WDR43 (WD repeat domain 43)
- CTNNB1 (catenin beta 1)
- HDLBP (high density lipoprotein binding protein)
- RAD23B (RAD23 nucleotide excision repair protein B)
- HSPA8 (heat shock protein family A (Hsp70) member 8)
- MAP4K4 (mitogen-activated protein kinase kinase kinase kinase 4)

Decreased expression (100):
GAPDH PTMA TMSB10 SLC12A2 ATP1B1 MUC6 RPS6 TNS4 PABPC1 RPS27A CEMIP RPLP1 PHLDA1 FTL RPS8 S100A6 PKM LOC112694756 ACTG1 PERP RPL9 RPS19 ITPR2 HSP90AA1 LDHA
LOC102724023 CADPS PTEN RPL35A RNF43 RPS3 TXNIP SOX9 MYO1E RPL8 RPL7A RPLP2 ZBTB20 S100A9 RPL34 RPS13 EZR RPL5 LRBA POTEF UBC PATJ RPL37A MT1X SMYD3
GPRC5A RPL23 RPLP0 FTH1 BPTF AGR2 ANTXR2 RPL26 LRCH1 NALF1 PRSS3 AREG MUC5AC MUC13 ERC2 HSPD1 EPCAM RPL27A GCC2 RPL31 CCNI ZFP36L2 TRIM2 RPL36 CD55
RPL18 CD44 ANK3 TBC1D5 S100A10 TSC22D1 MT2A ITGB4 FOS RPS23 RPL28 LIMA1 LMNA SERPINB1 ATXN1 RPS12 FHL2 RPL11 CALM1 EIF4G3 FOXP1 PFN1 MBD5 RPS25 NAALADL2

Gene list: Ligustrazine_LS 180
Ligustrazine perturbation in LS 180 cell line (Tahoe Therapeutics)
